Set: ADIPOR2
Species: Homo sapiens
Database: Harmonizome dataset CM4AI KOLF21J CRISPRi Gene Perturbation Atlas
Description: adiponectin receptor 2. The adiponectin receptors, ADIPOR1 (MIM 607945) and ADIPOR2, serve as receptors for globular and full-length adiponectin (MIM 605441) and mediate increased AMPK (see MIM 602739) and PPAR-alpha (PPARA; MIM 170998) ligand activities, as well as fatty acid oxidation and glucose uptake by adiponectin (Yamauchi et al., 2003 [PubMed 12802337]).[supplied by OMIM, Mar 2008] (NCBI Entrez Gene Database, 79602)
Set type: gene perturbation
Association: gene-gene perturbation associations by differential expression of gene A following perturbation of gene B
Measurement: gene expression by RNA-seq

Increased expression (236):
DNAAF1, PCDHB10, CLDN34, PADI1, NT5C1A, LCN15, OR13A1, ITK, ABCG5, MBLAC1, SLCO1C1, ULBP3, LAMP5, MAP1LC3C, APOBEC4, TCF21, MRC1, MPIG6B, MPL, CD19, MSMP, TBC1D28, CES5A, PRODH2, MED7,
DDN, ZFP57, FAM167A, PGBDF, GLUD2, LIPN, P2RY6, SLC46A3, ENTHD1, SPINK4, DSG3, TBATA, YME1L1, IL2RA, ATOH1, VSX1, AVP, SULT6B1, UBE2NL, HMX1, NAA11, ADAT3, DPPA3, PAX8, APOA2,
XCL2, NFAM1, DIRAS2, C19orf67, EDDM3A, OR2AJ1, SLC28A3, SPACA5, CARD18, SPATA31F3, OR8G1, GATA1, CNTN3, LRRN4CL, DYNAP, LRRC70, OOSP1, PTH, IL1R1, UGT2B4, PAPOLB, ZNF726, STRIT1, CLEC20A, CFAP299,
TEX13C, ATP5MGL, CGB3, ERFE, CABCOCO1, ASDURF, C7, C9, RGS9BP, HHEX, TBX20, TBX21, SYCP2, CD300LF, NRN1, NAPSA, CLEC12A, CLDN9, EDAR, SLC22A25, NR0B1, S100P, INSRR, PRR18, BARHL1,
TBX5, BHLHA9, AWAT1, CXCL16, PARP3, ACKR3, RGS18, OR56A4, SUPT20HL2, CST7, CLRN2, CYP1A1, CALHM1, C11orf16, APOC2, KCNK9, GP1BB, CABP5, SUN3, ALOX15B, DBX2, AZIN2, DNAJC22, CEACAM16, OR9Q1,
AGR2, SMIM22, ALDH3B1, ISLR, MS4A7, NKX6-1, FAIM2, SERPINB3, ESPNL, LAMB4, IGSF9B, CXorf58, FKBP1C, SLC17A3, LY6G6D, LGALS12, QRFP, ISL2, CYP26B1, TIPE2, ANKRD20A1, CATIP, TEX12, CTXN2, PSG3,
RGS4, GOLGA8K, ANKRD30B, SYTL4, CCDC166, LYZL1, RTP3, AHSG, TPRX1, TGM6, TGM7, SLCO6A1, NRSN1, NFXL1, PADI6, MMRN1, SPDYE2B, TTC33, MYOZ2, NLRP9, VTCN1, MPP4, CARD9, SLITRK6, DCAF8L2,
POTEE, AMER2, DMGDH, WDR86, CD276, TMC1, FOXP2, DPF3, HDAC9, MCCC2, DYNC1H1, KCNIP4, ATP8B1, SLC25A42, SMG9, LZTFL1, TRIM3, CRYL1, NTRK2, SLC22A8, FLI1, SACK1A, CCR5AS, OTOA, GIPR,
BECN1, DCDC2C, SLC38A8, TNFRSF6B, KIF3B, RNF149, SLC24A2, PSMB8, PTGDR, SMAD9, LRFN5, TACC2, LSAMP, POLR2M, SLC67A1, ZNF614, C2CD4C, USP13, CENPQ, DDX60L, ITGA6, IKZF1, ABHD8, HIPK1, ZNF675,
DSN1, LIN54, GLMN, PHF10, CCNL1, GLCCI1, XPNPEP1, DENND6A, RTEL1, ADGRG5, CALCR

Decreased expression (101):
- GPRASP2 (G protein-coupled receptor associated sorting protein 2)
- CORT (cortistatin)
- ACOX2 (acyl-CoA oxidase 2)
- FOSL2 (FOS like 2, AP-1 transcription factor subunit)
- MRPL20 (mitochondrial ribosomal protein L20)
- RTP1 (receptor transporter protein 1)
- NPIPA2 (nuclear pore complex interacting protein family member A2)
- VEGFC (vascular endothelial growth factor C)
- GALC (galactosylceramidase)
- KCNMB1 (potassium calcium-activated channel subfamily M regulatory beta subunit 1)
- MEIG1 (meiosis/spermiogenesis associated 1)
- PRDM16 (PR/SET domain 16)
- PRSS21 (serine protease 21)
- CAPS (calcyphosine)
- FAM161B (FAM161 centrosomal protein B)
- LDHC (lactate dehydrogenase C)
- AADACL3 (arylacetamide deacetylase like 3)
- OSR2 (odd-skipped related transciption factor 2)
- C8orf48 (chromosome 8 open reading frame 48)
- CFAP157 (cilia and flagella associated protein 157)
- ELFN2 (extracellular leucine rich repeat and fibronectin type III domain containing 2)
- FAM13B (family with sequence similarity 13 member B)
- ZAR1 (zygote arrest 1)
- VDAC3 (voltage dependent anion channel 3)
- ASB9 (ankyrin repeat and SOCS box containing 9)
- STARD8 (StAR related lipid transfer domain containing 8)
- SCN7A (sodium voltage-gated channel alpha subunit 7)
- C1QL3 (complement C1q like 3)
- PRRT1B (proline rich transmembrane protein 1B)
- UPK3A (uroplakin 3A)
- RASL10A (RAS like family 10 member A)
- NR1H4 (nuclear receptor subfamily 1 group H member 4)
- TMEM151A (transmembrane protein 151A)
- ACP4 (acid phosphatase 4)
- RSPH10B2 (radial spoke head 10 homolog B2)
- ZMYND12 (zinc finger MYND-type containing 12)
- NIPAL4 (NIPA like domain containing 4)
- SEH1L (SEH1 like nucleoporin)
- LSM8 (LSM8 homolog, U6 small nuclear RNA associated)
- CCDC170 (coiled-coil domain containing 170)
- ANKRD65 (ankyrin repeat domain 65)
- SIDT1 (SID1 transmembrane family member 1)
- ACBD7 (acyl-CoA binding domain containing 7)
- CD177 (CD177 molecule)
- ITGAL (integrin subunit alpha L)
- LRRC32 (leucine rich repeat containing 32)
- TMEM215 (transmembrane protein 215)
- RBM22 (RNA binding motif protein 22)
- HNRNPA0 (heterogeneous nuclear ribonucleoprotein A0)
- GAREM1 (GRB2 associated regulator of MAPK1 subtype 1)
- PTAFR (platelet activating factor receptor)
- TMEM88 (transmembrane protein 88)
- CTDP1 (CTD phosphatase 1)
- C14orf119 (chromosome 14 open reading frame 119)
- POLR2H (RNA polymerase II, I and III subunit H)
- RNF11 (ring finger protein 11)
- ATAD3B (ATPase family AAA domain containing 3B)
- CDO1 (cysteine dioxygenase type 1)
- NHERF1 (NHERF family PDZ scaffold protein 1)
- NUDT5 (nudix hydrolase 5)
- CALY (calcyon neuron specific vesicular protein)
- SERTAD2 (SERTA domain containing 2)
- OTUD5 (OTU deubiquitinase 5)
- IL23A (interleukin 23 subunit alpha)
- SULT2B1 (sulfotransferase family 2B member 1)
- RAD51D (RAD51 paralog D)
- FABP5 (fatty acid binding protein 5)
- MEI1 (meiotic double-stranded break formation protein 1)
- TMEM98 (transmembrane protein 98)
- ANKRD9 (ankyrin repeat domain 9)
- NFKBIB (NFKB inhibitor beta)
- DPYSL5 (dihydropyrimidinase like 5)
- SLF1 (SMC5/6 complex localization factor 1)
- RMDN2 (regulator of microtubule dynamics 2)
- NECAB2 (N-terminal EF-hand calcium binding protein 2)
- TPCN2 (two pore segment channel 2)
- H4C9 (H4 clustered histone 9)
- ZNF678 (zinc finger protein 678)
- NCKAP1 (NCK associated protein 1)
- GANC (glucosidase alpha, neutral C)
- ECHDC2 (enoyl-CoA hydratase domain containing 2)
- CCDC71L (coiled-coil domain containing 71 like)
- CDH26 (cadherin 26)
- MGARP (mitochondria localized glutamic acid rich protein)
- PGP (phosphoglycolate phosphatase)
- GPR63 (G protein-coupled receptor 63)
- ANAPC11 (anaphase promoting complex subunit 11)
- MCTS1 (MCTS1 re-initiation and release factor)
- RBM12 (RNA binding motif protein 12)
- ITGA2 (integrin subunit alpha 2)
- ZCCHC9 (zinc finger CCHC-type containing 9)
- CROCC (ciliary rootlet coiled-coil, rootletin)
- MCUR1 (mitochondrial calcium uniporter regulator 1)
- CFL1 (cofilin 1)
- STEAP3 (STEAP3 metalloreductase)
- TBX6 (T-box transcription factor 6)
- GDE1 (glycerophosphodiester phosphodiesterase 1)
- FER1L5 (fer-1 like family member 5)
- MCFD2 (multiple coagulation factor deficiency 2, ER cargo receptor complex subunit)
- PTPN13 (protein tyrosine phosphatase non-receptor type 13)
- MYPOP (Myb related transcription factor, partner of profilin)
